# CPD002 PC3 24H-lanatoside c-10.0

Organism: Homo sapiens
Source: Enrichr library LINCS L1000 Chem Pert
Set type: genes differentially expressed after treatment with a drug or compound
Resource: https://clue.io/

Up-regulated or higher (161):
AAK1, ACKR4, ADCYAP1, AGO2, AMDHD2, AP2S1, APOA1, APOE, APOO, ARHGAP12, ARHGAP28, ARHGAP33, ARHGAP35, ARID5B, ARL6IP4, ATP11A, ATP1A1, ATP1B2, ATP2B1, ATP5F1D, ATP5MJ, ATP6V0E1, ATXN10, AVEN, BCL6,
BTBD3, C11orf71, C6orf62, CACNA1I, CACNG4, CACNG5, CAPN10, CAV1, CAV2, CCDC59, CCDC81, CCND2, CCND3, CDK10, CEP76, CERS4, CETN1, CFH, CHD8, CHMP1B, CLDN7, CNPY2, CORIN, CPD, CPLX2,
CYLD, CYP2E1, CYP2R1, DHTKD1, DHX30, DPM2, DR1, ECEL1, EDA, ELAVL1, ELN, EMC7, EN1, EPB41L3, EVL, GABRB3, GGA2, GLO1, GOLGA1, GPR107, GPR22, GRIN2A, GTF2H2B, H2BC4, HCK,
HEMK1, HIPK3, HNF4G, HUNK, IKBKE, IL15, ITGA4, ITGB2, ITGB3, ITGB4, ITPR1, JPT2, KERA, LHCGR, LILRA6, LINC00588, LOC100508797, LRRC15, MELK, MMP11, MTCL2, MTMR2, MTMR7, MYOZ2, NABP1,
NOS3, NOTCH1, NOX1, NPAS2, NR3C1, NR3C2, NUP85, PCNX1, PGRMC1, PHKB, PKP3, PNP, POLR1HASP, POU5F1P4, PPID, PPP2R5C, PRCP, PROM1, PSMA2, PTGES, PTMA, PWP1, RAD50, RGS10, RHOT2,
RNF19B, RNGTT, RPAIN, RPL21, RPL28, RREB1, SBSPON, SNAPC5, SYK, TAF1A, TAF4, TAF6, TBXA2R, TCP10L3, TMEM156, TSKU, TXNRD2, UBE2C, UBQLN2, UCP3, UGGT1, XPNPEP2, ZBTB3, ZC3H7B, ZNF148,
ZNF512B, ZNF839, ZNF84, ZNF91, ZNF93, ZNRF4, ZP2, ZRSR2, ZSCAN12, ZSCAN16, ZZEF1

Down-regulated or lower (124):
- GSTZ1 (glutathione S-transferase zeta 1)
- RASA1 (RAS p21 protein activator 1)
- IL13RA1 (interleukin 13 receptor subunit alpha 1)
- DLEU1 (deleted in lymphocytic leukemia 1)
- KIF14 (kinesin family member 14)
- CLN5 (CLN5 lysosomal BMP synthase)
- ADCK2 (aarF domain containing kinase 2)
- EVA1B (eva-1 homolog B)
- IGHM (immunoglobulin heavy constant mu)
- JMJD7 (jumonji domain containing 7)
- BHLHE40 (basic helix-loop-helix family member e40)
- PLS1 (plastin 1)
- CTSE (cathepsin E)
- CD300A (CD300a molecule)
- GNAS (GNAS complex locus)
- PHGDH (phosphoglycerate dehydrogenase)
- AMACR (alpha-methylacyl-CoA racemase)
- ASPN (asporin)
- APRT (adenine phosphoribosyltransferase)
- B3GALT1 (beta-1,3-galactosyltransferase 1)
- AK2 (adenylate kinase 2)
- IL6 (interleukin 6)
- AKAP13 (A-kinase anchoring protein 13)
- PIK3R4 (phosphoinositide-3-kinase regulatory subunit 4)
- CANT1 (calcium activated nucleotidase 1)
- HIVEP2 (HIVEP zinc finger 2)
- IFNA2 (interferon alpha 2)
- ARID3B (AT-rich interaction domain 3B)
- AMIGO2 (adhesion molecule with Ig like domain 2)
- SKIC2 (SKI2 subunit of superkiller complex)
- CDK9 (cyclin dependent kinase 9)
- PRR5 (proline rich 5)
- TAT (tyrosine aminotransferase)
- ARL4D (ARF like GTPase 4D)
- F2 (coagulation factor II, thrombin)
- MTERF3 (mitochondrial transcription termination factor 3)
- MAPKAPK2 (MAPK activated protein kinase 2)
- ATXN7L1 (ataxin 7 like 1)
- CLN3 (CLN3 lysosomal/endosomal transmembrane protein, battenin)
- CD69 (CD69 molecule)
- THBS2 (thrombospondin 2)
- DLX5 (distal-less homeobox 5)
- CCDC144A (coiled-coil domain containing 144A)
- GINS3 (GINS complex subunit 3)
- DYNLL1 (dynein light chain LC8-type 1)
- FER (FER tyrosine kinase)
- BNIP3L (BCL2 interacting protein 3 like)
- AIPL1 (AIP like 1 HSP90 co-chaperone)
- CLDN11 (claudin 11)
- SNHG20 (small nucleolar RNA host gene 20)
- ABCB1 (ATP binding cassette subfamily B member 1)
- DENR (density regulated re-initiation and release factor)
- GABRR2 (gamma-aminobutyric acid type A receptor subunit rho2)
- MVB12B (multivesicular body subunit 12B)
- FZD9 (frizzled class receptor 9)
- CHTOP (chromatin target of PRMT1)
- LYRM1 (LYR motif containing 1)
- GFER (growth factor, augmenter of liver regeneration)
- GRM4 (glutamate metabotropic receptor 4)
- ARFRP1 (ARF related protein 1)
- CLEC4M (C-type lectin domain family 4 member M)
- BID (BH3 interacting domain death agonist)
- COPB2 (coat protein complex I subunit beta 2)
- SLC75A1 (solute carrier family 75 member 1)
- AKT3 (AKT serine/threonine kinase 3)
- CD81 (CD81 molecule)
- CA4 (carbonic anhydrase 4)
- CLEC4A (C-type lectin domain family 4 member A)
- RFC2 (replication factor C subunit 2)
- C11orf24 (chromosome 11 open reading frame 24)
- TNFRSF21 (TNF receptor superfamily member 21)
- HBQ1 (hemoglobin subunit theta 1)
- FAM13A (family with sequence similarity 13 member A)
- HAND2 (heart and neural crest derivatives expressed 2)
- TMEM109 (transmembrane protein 109)
- DNAJB5 (DnaJ heat shock protein family (Hsp40) member B5)
- SUGCT (succinyl-CoA:glutarate-CoA transferase)
- KDR (kinase insert domain receptor)
- KCNH1 (potassium voltage-gated channel subfamily H member 1)
- HNRNPL (heterogeneous nuclear ribonucleoprotein L)
- ALDOA (aldolase, fructose-bisphosphate A)
- EIF2B3 (eukaryotic translation initiation factor 2B subunit gamma)
- CSNK1A1 (casein kinase 1 alpha 1)
- EBP (EBP cholestenol delta-isomerase)
- ACAT1 (acetyl-CoA acetyltransferase 1)
- BRCA1 (BRCA1 DNA repair associated)
- ARHGAP25 (Rho GTPase activating protein 25)
- ADAM28 (ADAM metallopeptidase domain 28)
- VIPAS39 (VPS33B interacting protein, apical-basolateral polarity regulator, spe-39 homolog)
- FKBPL (FKBP prolyl isomerase like)
- CNPPD1 (cyclin Pas1/PHO80 domain containing 1)
- HEXA-AS1 (HEXA antisense RNA 1)
- CEBPB (CCAAT enhancer binding protein beta)
- NOSIP (nitric oxide synthase interacting protein)
- TMCO1 (transmembrane and coiled-coil domains 1)
- FCAR (Fc alpha receptor)
- PAPPA2 (pappalysin 2)
- AICDA (activation induced cytidine deaminase)
- PPOX (protoporphyrinogen oxidase)
- NPEPL1 (aminopeptidase like 1)
- HOXD11 (homeobox D11)
- ADH5 (alcohol dehydrogenase 5 (class III), chi polypeptide)
- ABCG1 (ATP binding cassette subfamily G member 1)
- CD8A (CD8 subunit alpha)
- REEP5 (receptor accessory protein 5)
- CEP97 (centrosomal protein 97)
- CAT (catalase)
- LPGAT1 (lysophosphatidylglycerol acyltransferase 1)
- ANKRD12 (ankyrin repeat domain 12)
- ALX4 (ALX homeobox 4)
- FBXO42 (F-box protein 42)
- GNAT1 (G protein subunit alpha transducin 1)
- DOCK6 (dedicator of cytokinesis 6)
- BNC2 (basonuclin zinc finger protein 2)
- HDAC6 (histone deacetylase 6)
- RUVBL1 (RuvB like AAA ATPase 1)
- CD86 (CD86 molecule)
- ADAM20 (ADAM metallopeptidase domain 20)
- PCM1 (pericentriolar material 1)
- PFKL (phosphofructokinase, liver type)
- CUL9 (cullin 9)
- ICAM1 (intercellular adhesion molecule 1)
- NR0B1 (nuclear receptor subfamily 0 group B member 1)
- CCN2 (cellular communication network factor 2)
